Gene set: Bimiralisib_SNU-423
Species: Homo sapiens
Database: Harmonizome dataset Tahoe Therapeutics Tahoe 100M Perturbation Atlas
Description: Bimiralisib perturbation in SNU-423 cell line (Tahoe Therapeutics)
Set type: drug perturbation
Association: gene-drug perturbation associations by differential expression of gene following drug perturbation
Measurement: gene expression by RNA-seq

Increased expression (100):
- HDAC9 (histone deacetylase 9)
- MT2A (metallothionein 2A)
- GBE1 (1,4-alpha-glucan branching enzyme 1)
- DCBLD2 (discoidin, CUB and LCCL domain containing 2)
- RND3 (Rho family GTPase 3)
- BNIP3 (BCL2 interacting protein 3)
- VMP1 (vacuole membrane protein 1)
- RPS12 (ribosomal protein S12)
- ITGA2 (integrin subunit alpha 2)
- KYNU (kynureninase)
- VEGFA (vascular endothelial growth factor A)
- ATP2B1 (ATPase plasma membrane Ca2+ transporting 1)
- GOLGB1 (golgin B1)
- MAGI2 (membrane associated guanylate kinase, WW and PDZ domain containing 2)
- AKAP9 (A-kinase anchoring protein 9)
- HERC4 (HECT and RLD domain containing E3 ubiquitin protein ligase 4)
- HIVEP2 (HIVEP zinc finger 2)
- ZSWIM6 (zinc finger SWIM-type containing 6)
- NR3C1 (nuclear receptor subfamily 3 group C member 1)
- ZBTB38 (zinc finger and BTB domain containing 38)
- SQSTM1 (sequestosome 1)
- TXNIP (thioredoxin interacting protein)
- RPS2 (ribosomal protein S2)
- LRRFIP1 (LRR binding FLII interacting protein 1)
- SP100 (SP100 nuclear body protein)
- AHR (aryl hydrocarbon receptor)
- BPTF (bromodomain PHD finger transcription factor)
- STC1 (stanniocalcin 1)
- IFIT3 (interferon induced protein with tetratricopeptide repeats 3)
- BTG1 (BTG anti-proliferation factor 1)
- ARFGEF3 (ARFGEF family member 3)
- IFIT2 (interferon induced protein with tetratricopeptide repeats 2)
- JMJD1C (jumonji domain containing 1C)
- KCNMA1 (potassium calcium-activated channel subfamily M alpha 1)
- EIF1 (eukaryotic translation initiation factor 1)
- RBMS3 (RNA binding motif single stranded interacting protein 3)
- INTS6 (integrator complex subunit 6)
- PMP22 (peripheral myelin protein 22)
- OPTN (optineurin)
- MBNL2 (muscleblind like splicing regulator 2)
- AKAP12 (A-kinase anchoring protein 12)
- PLOD2 (procollagen-lysine,2-oxoglutarate 5-dioxygenase 2)
- RPL21 (ribosomal protein L21)
- MSN (moesin)
- PPFIBP1 (PPFIB scaffold protein 1)
- RIGI (RNA sensor RIG-I)
- RPS23 (ribosomal protein S23)
- IFI6 (interferon alpha inducible protein 6)
- RPL37A (ribosomal protein L37a)
- RPS3 (ribosomal protein S3)
- USP53 (ubiquitin specific peptidase 53)
- PPP1R15A (protein phosphatase 1 regulatory subunit 15A)
- WWTR1 (WW domain containing transcription regulator 1)
- TMF1 (TATA element modulatory factor 1)
- DSCAM (DS cell adhesion molecule)
- RPL5 (ribosomal protein L5)
- ATXN1 (ataxin 1)
- RPS8 (ribosomal protein S8)
- IFITM3 (interferon induced transmembrane protein 3)
- ZHX2 (zinc fingers and homeoboxes 2)
- PLSCR1 (phospholipid scramblase 1)
- EIF2AK2 (eukaryotic translation initiation factor 2 alpha kinase 2)
- CD44 (CD44 molecule (IN blood group))
- BRD2 (bromodomain containing 2)
- MT1E (metallothionein 1E)
- MYO9A (myosin IXA)
- MARCHF3 (membrane associated ring-CH-type finger 3)
- UACA (uveal autoantigen with coiled-coil domains and ankyrin repeats)
- TRPC1 (transient receptor potential cation channel subfamily C member 1)
- TAF1 (TATA-box binding protein associated factor 1)
- B2M (beta-2-microglobulin)
- NRIP1 (nuclear receptor interacting protein 1)
- PGM3 (phosphoglucomutase 3)
- RPL17-C18orf32 (RPL17-C18orf32 readthrough)
- DUSP10 (dual specificity phosphatase 10)
- RPL23 (ribosomal protein L23)
- CPEB4 (cytoplasmic polyadenylation element binding protein 4)
- FNDC3B (fibronectin type III domain containing 3B)
- MBD5 (methyl-CpG binding domain protein 5)
- RACK1 (receptor for activated C kinase 1)
- HMGA2 (high mobility group AT-hook 2)
- PHF3 (PHD finger protein 3)
- MBNL1 (muscleblind like splicing regulator 1)
- RPS25 (ribosomal protein S25)
- BACE2 (beta-secretase 2)
- ANKHD1 (ankyrin repeat and KH domain containing 1)
- SOX9 (SRY-box transcription factor 9)
- ZC3H12B (zinc finger CCCH-type containing 12B)
- XRN1 (5'-3' exoribonuclease 1)
- FAM3C (FAM3 metabolism regulating signaling molecule C)
- RFX3 (regulatory factor X3)
- RPLP2 (ribosomal protein lateral stalk subunit P2)
- PMEPA1 (prostate transmembrane protein, androgen induced 1)
- SH3BP4 (SH3 domain binding protein 4)
- EXOC4 (exocyst complex component 4)
- IFI16 (interferon gamma inducible protein 16)
- PITPNC1 (phosphatidylinositol transfer protein cytoplasmic 1)
- UBN2 (ubinuclein 2)
- ATF4 (activating transcription factor 4)
- RPS10 (ribosomal protein S10)

Decreased expression (100):
- SOD2 (superoxide dismutase 2)
- FN1 (fibronectin 1)
- FRMD4A (FERM domain containing 4A)
- VIM (vimentin)
- SPARC (secreted protein acidic and cysteine rich)
- COL6A3 (collagen type VI alpha 3 chain)
- MYH9 (myosin heavy chain 9)
- SCD (stearoyl-CoA desaturase)
- PGK1 (phosphoglycerate kinase 1)
- IGFBP3 (insulin like growth factor binding protein 3)
- IER3 (immediate early response 3)
- CADM1 (cell adhesion molecule 1)
- EGR1 (early growth response 1)
- DST (dystonin)
- PDE10A (phosphodiesterase 10A)
- FTH1 (ferritin heavy chain 1)
- MARCKS (myristoylated alanine rich protein kinase C substrate)
- VCAN (versican)
- TPM4 (tropomyosin 4)
- ITGB1 (integrin subunit beta 1)
- IQCJ-SCHIP1 (IQCJ-SCHIP1 readthrough)
- THBS1 (thrombospondin 1)
- UGCG (UDP-glucose ceramide glucosyltransferase)
- ANXA2 (annexin A2)
- SFRP1 (secreted frizzled related protein 1)
- ABCA1 (ATP binding cassette subfamily A member 1)
- PTMA (prothymosin alpha)
- P4HA2 (prolyl 4-hydroxylase subunit alpha 2)
- TMSB4X (thymosin beta 4 X-linked)
- ATP13A3 (ATPase 13A3)
- TRIO (trio Rho guanine nucleotide exchange factor)
- SERPINE1 (serpin family E member 1)
- ELL2 (elongation factor for RNA polymerase II 2)
- ZMYND8 (zinc finger MYND-type containing 8)
- TGFBI (transforming growth factor beta induced)
- RTN4 (reticulon 4)
- ICAM1 (intercellular adhesion molecule 1)
- ZFAND3 (zinc finger AN1-type containing 3)
- DLG1 (discs large MAGUK scaffold protein 1)
- KDM3A (lysine demethylase 3A)
- ACTG1 (actin gamma 1)
- ZNF292 (zinc finger protein 292)
- TMSB10 (thymosin beta 10)
- COL5A1 (collagen type V alpha 1 chain)
- GNAS (GNAS complex locus)
- RAI14 (retinoic acid induced 14)
- TMEM123 (transmembrane protein 123)
- ANLN (anillin, actin binding protein)
- QKI (QKI, KH domain containing RNA binding)
- YWHAZ (tyrosine 3-monooxygenase/tryptophan 5-monooxygenase activation protein zeta)
- ARPC2 (actin related protein 2/3 complex subunit 2)
- CTSD (cathepsin D)
- COL1A1 (collagen type I alpha 1 chain)
- HIF1A (hypoxia inducible factor 1 subunit alpha)
- COL1A2 (collagen type I alpha 2 chain)
- TUBB (tubulin beta class I)
- AFF4 (ALF transcription elongation factor 4)
- RBPJ (recombination signal binding protein for immunoglobulin kappa J region)
- GLIS3 (GLIS family zinc finger 3)
- FTL (ferritin light chain)
- ADAM12 (ADAM metallopeptidase domain 12)
- TKT (transketolase)
- FRMPD4 (FERM and PDZ domain containing 4)
- TENM2 (teneurin transmembrane protein 2)
- ACSL4 (acyl-CoA synthetase long chain family member 4)
- THBS2 (thrombospondin 2)
- UBE2E2 (ubiquitin conjugating enzyme E2 E2)
- AKT3 (AKT serine/threonine kinase 3)
- PKM (pyruvate kinase M1/2)
- AHNAK (AHNAK nucleoprotein)
- HELZ (helicase with zinc finger)
- TXNRD1 (thioredoxin reductase 1)
- ERO1A (endoplasmic reticulum oxidoreductase 1 alpha)
- NPEPPS (aminopeptidase puromycin sensitive)
- FLNA (filamin A)
- WSB1 (WD repeat and SOCS box containing 1)
- NAMPT (nicotinamide phosphoribosyltransferase)
- TPM1 (tropomyosin 1)
- LAMP2 (lysosome associated membrane protein 2)
- CALR (calreticulin)
- STAG2 (STAG2 cohesin complex component)
- RPS24 (ribosomal protein S24)
- VCL (vinculin)
- BNC2 (basonuclin zinc finger protein 2)
- CUL4B (cullin 4B)
- PABPC1 (poly(A) binding protein cytoplasmic 1)
- WDR45B (WD repeat domain 45B)
- POTEF (POTE ankyrin domain family member F)
- NAV1 (neuron navigator 1)
- PJA2 (praja ring finger ubiquitin ligase 2)
- NUCKS1 (nuclear casein kinase and cyclin dependent kinase substrate 1)
- SPAG9 (sperm associated antigen 9)
- LDHA (lactate dehydrogenase A)
- PTPRJ (protein tyrosine phosphatase receptor type J)
- PNRC1 (proline rich nuclear receptor coactivator 1)
- RBM39 (RNA binding motif protein 39)
- TOP2A (DNA topoisomerase II alpha)
- TPT1 (tumor protein, translationally-controlled 1)
- MARCHF6 (membrane associated ring-CH-type finger 6)
- CTSB (cathepsin B)
